Gene list: Nck2 Adiposity Adiposity-Related Disorders GSE63510 1
Species: Mus musculus
Database: Enrichr library RNAseq Automatic GEO Signatures Mouse
Study: GSE63510
Set type: genes differentially expressed between conditions of a GEO RNA-seq study

Up-regulated or higher (250):
Abca8a, Abca8b, Abca9, Abcb1b, Abcg1, Acaa1b, Acad11, Adamts5, Adcy3, Adcy4, Adgre1, Adissp, Afap1, Agmo, Alox5ap, Amy1, Ankrd29, Anxa5, Ap3s1, Apbb1ip, Aqp7, Arap3, Arhgap23, Arhgap29, Arhgef6,
Atp10d, Atp1a3, AW822252, Baiap2, Bckdhb, Bcl2l13, Bcl6, Blcap, C1qc, C1qtnf1, C3ar1, C4b, C9orf72, Capn2, Card10, Casp1, Cavin2, Cbx3-ps7, Ccdc3, Ccl11, Ccl6, Ccl9, Cd1d1, Cd209f, Cd209g,
Cd300lg, Cd302, Cd68, Cd84, Cdc42ep2, Cdr2, Ces1d, Ces1f, Cfb, Chp1, Chst1, Clec10a, Clec4a3, Coro1a, Cpne8, Ctss, Ctsz, Cyp4b1, Cyp4v3, Daglb, Deptor, Dgkd, Dmrt2, Dock2, Dse,
Dtx4, Dusp10, Dysf, Edem1, Efnb1, Elf4, Emc2, Emc9, Emilin2, Emp1, F13a1, Fabp5, Fah, Fbln2, Fbln5, Fcgrt, Ffar2, Fgfrl1, Fhod1, Fmnl1, Fmr1, Fxyd2, Gltp, GM20388, Gm5460,
Gm5578, Gm9761, Gnai1, Gpihbp1, Gpr137b, Gpr146, Gusb, H2-Ab1, Hcar1, Hdac9, Hmgcs1, Hrct1, Hspa12b, Htra1, Htra3, Hycc1, Icam2, Il2rg, Impdh1, Insig2, Isoc1, Jup, Klhdc7a, Klhl13, Klhl5,
Lasp1, Lctl, Lgals3, Lgals3bp, Lrrc8d, Mafb, Man2b2, Mdfic, Mfng, Mgst3, Mmd, Mmp28, Mrc1, Mst1r, Myl12a, Myo1f, Myo1g, Naaa, Nap1l1, Nav3, Nckap1l, Ndrg2, Nek6, Nfs1, Nherf2,
Nid1, Npr3, Nqo2, Ear2, Ntrk2, Osbpl5, Palm, Palmd, Pamr1, Paqr4, Pcdh19, Peg10, Peg3, Pkp2, Plbd1, Plod3, Plxna1, Pparg, Ppp1r3d, Prnp, Proca1, Prr32, Ptprc, Pvr, Rad50,
Rasgrf2, Rbms1, Rflnb, Rgl1, Ric3, Rnasel, Rps2-ps10, Rtl8a, Rtl8b, Rtl8c, Rtn2, Rxrg, S100a11, S100a13, Sash1, Sctr, Selenow, Septin11, Sgce, Slc11a1, Slc18b1, Slc66a3, Slc7a10, Smoc1, Smpd3,
Smpdl3a, Sncg, Sorbs1, Sord, Sp140, Spaar, Spi1, Srpx2, Ssh2, Stambpl1, Stard8, Stk10, Sucnr1, Syap1, Syde1, Syp, Tank, Timp4, Tm6sf1, Tmbim1, Tmeff1, Tmem106a, Tmem134, Tmem182, Tmem184b,
Tmem204, Tmem245, Tmem43, Tmem45b, Tnfaip2, Tnxb, Lcp1, Tram2, Trappc6b, Tspan12, Tspan6, Tyrobp, Uaca, Ube2w, Ugt1a6a, Ugt1a6b, Unc45b, Unc93b1, Ushbp1, Vsir, Wnt11, Wwc2, Ybx3, Zeb2, Zfp385a

Down-regulated or lower (250):
Mgp, Cdcp1, Calb2, Myocd, Ptgs2, Hoxb7, Trpv6, Clint1, Akr1b7, Pgap1, Slco2a1, Acsl4, Macc1, Mthfd1l, Cad, Frk, Usp54, Bmpr1b, Bri3bp, Hpgd, Gprc5c, Hoxb8, Slc4a8, Tmc4, Galnt3,
Cd52, Klhl23, Des, Niban1, Emx2, Abca5, Slc2a3, Chka, Dsg2, Myzap, Kif5c, Fxyd4, Sptbn2, Prr27, Col6a5, Ss18l1, Slc6a8, Entpd4, Amt, Rgs2, Gramd2a, Map1b, Mlph, Cnnm1, Tmem51,
Mthfd2, Shmt2, Plac8, Smtn, Camk2g, Synm, Rogdi, Serpina1f, Acta2, Vopp1, Adgrg6, Tox3, Tjp3, Cnn1, Foxred2, Tmem252, Klk1b8, Col23a1, Entpd4b, Vash2, Cyb561, Abo, Hoxd3, Stard10, Ralgps2,
Pxylp1, Rnf128, Arhgef38, Syt10, Tbx2, Tagln, Ehf, Smbd1, Cpxm2, Tpd52, Fam3c, Wars1, Defb42, Carmil1, Cyp4a30b, Kif1a, C7, Pgap2, Crisp1, Fanca, Bag2, Prlr, Ptn, Ly6f, Defb11,
Naip1, Lcn2, Mia, Hdac6, Rab3c, Fam234b, Sim1, Lipg, Csrp1, Klhl14, Actn1, Ociad2, Nrk, Rnf180, Ngfr, Atp13a4, Abcg2, Entrep1, Lcn12, Tes, Cutal, Chrna2, Large2, Chrm2, Fez1,
Gm34701, Hoxd8, Tnik, Tmem150c, Got2, Basp1, Slmap, Wnk4, Ank3, Tbc1d8, Krt5, Cited4, Abr, Rgs9, Ppp1r12b, Esrp1, Aqp9, Coro2a, Col11a1, Abhd2, Fads2, Id4, Sostdc1, Fbxo10, Fga,
Pdzk1, Pdlim3, P2rx1, Lamc2, Ldhd, Pgrmc1, Ppp1r12a, Mia2, Jph2, Ryr3, Sorbs2, AY761185, Clca3a1, Igfbp3, Cwh43, Rprd1a, Tbx3, Zfp458, H2az1, Cyp17a1, Ctla2a, Cldn8, 2610528J11Rik, Grb7, Hook1,
Clca3a2, Pwwp3b, Tpm1, Ckb, Kcnk1, Slc14a2, Odam, Mamld1, Nt5e, Lama1, Itgb2l, Irag1, Calcrl, Setbp1, Cap2, Mylk, Dnase1l2, Sgpp1, Inava, Nrn1, Plch1, Itga8, Kcnip1, Stum, Mal2,
Chrm3, Tbc1d1, Pde1c, Atp10b, Smarcd3, Myo6, Enah, Spink8, Hspb6, Ncam1, Actg2, Bspry, Prune2, Arhgef16, Suox, Nav2, Pls1, Fbxo32, Myh11, Rspo3, Grhl2, Mal, Kcnj16, Hoxb9, Epcam,
Slc7a4, Slc35e2, Gk, Cdh1, Ces5a, Slc46a2, Cpne5, Satb1, Gldc, Spint2, Cacna2d1, Wfdc15b, Ppp2r3a, Ly6d, Gm5656, Esrp2, Cldn3, Prom2, Ripk4, Rasef, Elf3, Emb, Pfn2, Pip5k1b, Spon1
